Organism: Homo sapiens
Source: Harmonizome dataset NIBR DRUG-seq U2OS MoA Box Gene Expression Profiles
Set type: drug perturbation
Association: gene-drug perturbation associations by differential expression of gene following drug perturbation
Measurement: gene expression by RNA-seq

Decreased expression (1):
MMP14

Set: BE-18-EM88_1uM
Dose=1uM, Nimesulide, Cyclooxygenase-2 Inhibitors targeting PTGS2, SC5D (Novartis, 4495)
Link: https://pubchem.ncbi.nlm.nih.gov/compound/4495
